Organism: Homo sapiens
Source: Enrichr library LINCS L1000 Chem Pert
Set type: genes differentially expressed after treatment with a drug or compound
Resource: https://clue.io/

Up-regulated or higher (149):
ELAVL1, C11orf71, OGFOD3, BAHCC1, PAIP1, NFE2L2, CCDC59, DTNA, ARG2, RAD50, FN1, LZTS1, BTN2A2, KCNMA1, DIPK2B, CD4, ASPN, IREB2, GPR107, DNAJC24, CRKL, ARHGDIA, XPO7, ASIC2, ITGB6,
CEP104, CACNA1G, DAXX, IPO13, BNIP3, ZNF10, SLC35A1, RHOV, OMG, DNAI2, ATP2A3, KLHDC8A, GNAS, ADAMTS8, PPIL2, WWC2, PPP1R7, DICER1, BAG4, ZNF468, ERBB3, NUDT21, PTPRJ, DPM2, DUT,
ITGA2B, DTL, MRPS2, DEXI, HTATSF1, AHNAK, TCP10L3, DTNB, CCL25, ZNRF4, CACNA1D, SERPINA6, KCNS3, WNT7A, NR0B1, LY75, EXOC6B, HAVCR1, HCRT, GSDME, KLF9, ITGB5, DDX4, FKBP1A, IRF1,
TPI1, GAPDH, DYSF, TAF6, MAP3K7, TJP1, NXT2, DNAAF2, CALD1, ATG9A, LSM14A, OR10H2, COX7C, ANAPC5, HEMK1, SOX11, CHMP6, P4HTM, GBE1, PKLR, HIGD1B, IPO4, CMC2, EDEM3, DAP,
AQP1, LONP2, HR, DDX60, TAOK2, LMCD1, PGM5, CLCNKB, PRDM2, ERG28, PRCP, DRAM1, CASP10, DNAH3, BRD3OS, ZKSCAN5, PODNL1, DBI, KIF18B, CD6, ANXA11, SUV39H1, KLHL26, CDK4, LARP7,
DSN1, DYNC1LI1, PTK2B, A2M, ZNF329, CUL4A, ARHGAP28, CACNB2, HSPG2, OGFOD1, ALG8, NPAS2, GPR22, IDS, CYP2R1, ANXA10, WSB2, ELF5, CD93, NOS3, DEPTOR, LITAF, A4GALT, GOSR1

Down-regulated or lower (157):
CNGB1, PYCR3, GCH1, IFRD2, DNAJC22, DNAJC1, GZMK, CARHSP1, IL6, DSE, DUSP22, ZNF821, APOD, CD4, USP6NL, CTSD, EPHB6, GRB10, FMO6P, DDR1, DCTN1, CORO1A, EML3, JMJD7, EFNA4,
ARL3, CPNE6, H2BC8, CREB1, AKR1C1, AMD1, EEF1D, RAB27A, NUP133, ABCA2, ABHD6, CRYGA, CEACAM6, ADO, C19orf53, GLP1R, CDC16, ALDH9A1, GJB3, MVB12B, GPC1, DYNC2LI1, COG2, ARMC9, BRCA2,
ARHGAP25, SRC, ACTN4, SEC22B, EMC9, ARNT2, MAGI1, PMM2, NUP62, FXR1, IDH1, RRP8, SCAND1, FSCN1, FASTKD2, ALDH1L1, TBX10, NOSIP, ASGR2, GJB5, NFKB2, FIS1, ACSL3, FAM163A, DCAF6,
EPHB1, CAMKK2, PRMT2IP, FAM53B, CEP97, DDOST, CETN3, CYP1A1, MINDY2, ATP7A, CEACAM5, CSNK2A1, LINC00574, SHB, DCAF7, HLA-DQB2, GUCY1A1, IL6ST, HMOX2, COCH, VIPAS39, CALCRL, FN1, IFT122, DLEC1,
CYLD, DHX29, BID, DCC, ZDHHC6, APRT, CYP2A13, GRN, CEBPA, NR4A3, CSPG4, ZMYM2, ASAP3, APOC4, CTSS, ALPK3, CASQ2, AASDHPPT, FABP2, BCAT2, ABCC8, ALAS1, DIAPH2-AS1, KIF22, NKAPD1,
ERBB2, CD58, NRIP1, ASAH1, HHLA1, ABL2, ID2, ANXA2P3, ASCL3, BDH1, FZD4, HSD17B11, IL22RA1, GP1BA, RAB15, ATXN7L1, RETREG2, KIT, CYP27A1, EMP1, APOOL, CYFIP2, DTX2, ZNF83, AKAP1,
ACSL5, CHIC2, MBNL2, MPC1, PIN1, MAP4K5, SEC63

Gene set: CPC018 SKB 24H-cymarin-10.0
